Silenced gene: DHX36
Species: Homo sapiens
Database: CM4AI KOLF21J CRISPRi Gene Perturbation Atlas, Harmonizome

Up-regulated genes (297):
HIC1, ADGRG7, TRPC4, S100G, VSTM5, SHPRH, ZNF789, H2BC3, RDX, IRF2BP1, TLE1, NAT14, CELF2, TMEM268, SGMS2, KRT15, FXYD2, FAM9C, TTC36, BOD1L2, MED14, BRINP1, CLMP, ARRDC3, PATE1,
NKX2-1, AVEN, ARMS2, GSTM5, TUBB8B, KRT40, PHF23, MGAT5, ZNF530, OTOF, IRX1, DNAJB13, GALNT5, PTPRM, CSGALNACT2, PPP1R27, ALDH1A3, ZNF852, DPP7, SAMD10, RNF38, NOVA2, FIBCD1, PDK4, ERN2,
XYLT1, IL19, PPP3CA, GATA5, CACNA1D, ASRGL1, MRS2, RNF126, FAM246C, MPP4, SPINK7, PAQR8, ODC1, EIF4E3, MAFG, CSNK2A2, CALHM1, UNC5C, SMCO1, THRSP, ZIM2, LRRN4CL, RGCC, SRPX, RLN1,
TSPAN1, RSPH1, KCNN4, ZSCAN22, SPATA46, PHF21B, MIOX, ASB10, ATAD3C, CARD16, FGF10, MGAM2, CTXND1, NEDD4, FXYD7, ANGPTL6, PRICKLE2, GDF9, TTLL12, PALMD, BNIP3, SPMIP8, PRELP, SRD5A2, DDX42,
DENND2B, HCRTR2, GOLGA6C, TRRAP, GREM1, LY6L, WIPF2, SLC22A8, STX3, CACNB2, WBP11, CIDEC, ADGRF5, ITGB2, TSSK1B, FABP1, KPNA5, SHISA8, RHAG, MICAL3, CACNG1, FOXN4, ZNF785, UCK1, UFM1,
CRYBA4, TAB2, NEU4, MALT1, TXNDC8, AQP10, CFB, CLIP2, LYPD3, CPED1, TGIF1, BIN1, FCGR3A, NR1H4, TYR, OR2AG1, ETNPPL, RSRC2, RBM39, PCP4L1, MINAR2, TMCO2, MILR1, ST6GALNAC1, SMDT1,
NUP160, FXR2, BAX, PAPSS2, KCNJ6, SH3PXD2A, NECTIN4, NUCLEOLIN, TBX1, S100A11, HIP1, NOD2, LOC122526780, PPP2R2B, CROCC2, BHLHA9, RBPJ, MEPE, TRIM6, ASPA, DCX, TAS2R19, OC90, MTA3, MS4A4A,
GBP6, CHN1, CCNYL1, ACVR1B, PHKG2, PLAAT2, GSTA2, KCNK3, GATA4, C6orf118, SLC4A1, FAM156B, FGD2, B3GNT8, GPR37, CCDC194, CLEC19A, GLYATL1B, ANXA1, CSNK2A2IP, NIPAL4, COX7A2L, ADD1, CLEC4D, LGALS4,
RAVER1, DEFB4A, UBA52, CHODL, STPG3, CELA2A, IL17B, OR10A6, PLAAT3, RYR2, OR9A4, IL10RA, PANK3, SMPD3, ZAR1, OPN4, LGALS9, SLC3A2, MAPK11, MED10, THRB, RAB6D, GALNT10, KCNJ5, HGF,
LDB1, PPP1R12C, ZRSR2, NUPR1, CACNA1S, TTYH1, BCL2L10, NBPF19, GUK1, GALNTL5, LINGO1, AKAIN1, F8A1, RGS9BP, H2BW1, MLLT10, CDH17, PTGER3, LURAP1L, IGFBP4, WNT9B, PABPC1, KCNJ12, POLR1B, VSTM4,
PRODH2, VWA5B2, C22orf23, BMX, PI16, RBM14, PGAM4, FRAT1, CCDC3, HEXIM1, SLC7A1, CCND2, KCNK15, MDK, PHLDB2, MUCL1, PYGL, TRABD2A, HELT, TUBB6, FYN, MAGEA11, CCDC87, TLR7, XPO7,
CNTN1, RGS21, TLR8, AHSG, LRRN2, LIMCH1, FYB1, ZNF385D, CDCP2, ADGRE1, NRG3, PHACTR2, CHRD, CNIH4, LRFN2, CA7, TMEM131, ABCD2, TMEM176A, CARMIL2, PEAK3, CHRM4
